Organism: Homo sapiens
Source: Enrichr library LINCS L1000 Chem Pert
Set type: genes differentially expressed after treatment with a drug or compound
Resource: https://clue.io/

Up-regulated or higher (135):
CSRP2, PROS1, GSN, NQO2, IFI6, LEPR, HOMER2, IER3, SELENOP, STXBP2, BEX1, EPHX1, APLP2, LGALS3BP, PEG3, DYNLT3, RIDA, SRPX, MMP9, RSAD2, ENOSF1, DSP, MYCN, ADIRF, CCN1,
COL4A5, PDK4, PLA2G2A, RHOV, ACOT7, HDGFL3, FGF13, RIOK3, CKB, RBP4, UQCRQ, CCN2, RBP1, DLX2, DECR1, GPX3, ANK3, TUSC3, MAGEA3, MFAP2, TSPAN7, ALDH5A1, ISYNA1, DNAJC6, CDH3,
LAMB2, SPARC, MATN2, MAFB, BAMBI, IGFBP3, APOA2, ITM2A, RBBP8, GHR, IGFBP7, MXRA7, CAP2, LAPTM4B, SDC2, CALD1, HLTF, MIR22HG, NTS, FOS, ME1, GPNMB, CTSB, EGR1, SCP2,
TFPI2, RRAGD, STC1, PTX3, TIMP3, FOSB, MSX1, BACE2, ID1, IL6ST, TTC3, DUSP1, HACD1, SH3BGR, PSMB9, LEF1, ADD3, ZSCAN18, CYP1A1, NR4A1, GOLGA8A, SCD5, MAGEA6, STC2, GBP1,
ECHDC2, ATF3, ALDH6A1, TWIST1, SFRP1, IGHM, MICALL1, C2CD2L, COL18A1, SERPINA1, CCNA1, PCOLCE2, TNNT1, IL6, NR4A2, CTSL, PRKCB, FABP4, NR1D2, POLR2L, MAGEA12, BEX3, G0S2, SLIT2, ADH1B,
UQCR11, HBEGF, ENPP2, UCHL1, PLS3, RGS1, ID4, ABAT, TMEFF1, FOLR1

Down-regulated or lower (101):
ABCC3, ACSL5, ATP1B1, AURKA, BUB3, CAB39, CCNA2, CCNB2, CDC20, CDC42EP4, CEACAM1, CEACAM5, CEACAM7, CHEK2, CLTA, CLTC, COL3A1, CSTF1, CXCL14, DCN, DDX3X, DRAM1, EFR3A, EIF4E, FBL,
FERMT1, FGFR2, G3BP2, GOLPH3, GPATCH8, GPX2, GTPBP8, HMGB2, HOXA10, HOXB7, HSD17B2, HSPA8, HSPH1, IFI16, IL1R2, INPP1, ITGA6, LASP1, LBR, LMNB1, LYZ, MALL, MELK, MMP7, MREG,
NES, NET1, NIPA2, NMI, NUP62, NUSAP1, PCNA, PDE4B, POLE2, PON2, PPFIBP2, PSMD11, PSMG1, RAD21, RASSF2, RNASE1, RNPS1, RRM2, SCAND1, SFN, SLC12A2, SLC16A3, SLC1A1, SLC35F2, SLC38A2,
SLC43A3, SMAD1, SMCO4, SMPDL3A, SPINK1, SRGN, SUV39H1, SWAP70, TAGLN2, TBL1XR1, TLE1, TM4SF1, TM9SF3, TMC5, TMEM97, TNFAIP6, TNFRSF11B, TNFRSF1A, TNFSF4, TOP2A, TUBA4A, TXLNA, UBE2I, VAPB, YBX3,
YTHDF1

Set: LJP006 HT29 24H-AT-7519-3.33
